Organism: Homo sapiens
Source: Enrichr library RNAseq Automatic GEO Signatures Human
Set type: genes differentially expressed between conditions of a GEO RNA-seq study

Up-regulated or higher (250):
BBS2, KATNIP, KDM7A, HSPA1A, ABAT, EFNA3, CBY1, CFAP184, TRIB1, GSTCD, GEM, MYO10, H4C14, SEC23B, ZBTB11, H3C10, DSP, BNIP3L, KBTBD11-OT1, CDC5L, ZNF614, HERC6, AC006011.4, SULT1A4, PCOLCE2,
NCOA5, HSPA6, FAM117A, OAS3, BORCS7-ASMT, ANKRD33B, NCEH1, IFT80, ZSCAN32, CREB5, NEFM, NPIPA2, ZSWIM8, CDH3, SLC6A10P, BMS1P1, RDH11, UROS, CCNT1, ABCA3, TUBB2A, ATP1B2, PPP1R15A, ZCCHC12, NEU1,
COL6A1, BRCA1, CFAP43, CXCR4, MON1B, FN1, GBF1, ACSBG1, TPK1, TENT5C, TEX15, ERO1B, SLC39A9, H2AC6, RGL1, MEIS3, ABCB1, GAS2L3, CDC6, RRP12, PM20D2, FSCN1, SORBS1, NOL6, SYT2,
ZRANB3, ETV7, TIAM1, ZNF778, SRCAP, DKK1, AL513122.2, ERCC4, ASNSD1, RPL3L, DTL, ZNF644, SYS1-DBNDD2, TRIM5, CCDC180, NDOR1, CPLX1, RNF157, SPCS2P4, POLA2, BLM, AKAP6, CA2, L1CAM, DPY19L2P2,
MED9, GLB1L2, MED23, BPGM, UTP25, SENP3-EIF4A1, STRIP2, PLS1, TIMM23B, SLC30A10, ATF7IP, GLA, KLHL24, STOX1, WDR7, TUBB2B, PIK3R4, MTMR2, SLC6A8, ARID4A, MIA3, H2BC18, SNTB1, COBL, SRP9P1,
TPH2, P4HA1, GOLGA8R, HSPB8, MSMO1, PIM2, CLIC5, MCM6, CBFA2T3, SAMD12, IER3, MGST2, KLF9, CEACAMP10, RIBC2, CCR4, RP11-514P8.6, RAB11FIP1, DNAH3, MBTPS1, THUMPD3, RPS6KB1, SLC2A3, DCP1A, GTF2IP4,
FOSB, MCM5, CCDC148, MLH3, FDPS, AASDH, FAM153B, POLR3A, ZNF37BP, TMEM154, RECQL, FGFR3, NATD1, TUBBP5, BSN, CFAP418, DNAH6, NIBAN2, H1-2, MXD1, TUBA1A, IP6K1, H4C9, AMN1, TRAFD1,
C22orf46P, MTOR, TECPR2, EHD3, TSEN2, TLN2, FBLN5, ACAD8, PTPRS, ZBTB48, CFAP119, RP11-10O17.1, HSPA4L, RHOB, IRAK3, ITGA2B, ARRDC4, CEP295, EXOC4, RP11-756P10.3, GCFC2, CEMIP2, GPRC5A, H4C5, ORC1,
PNPO, POU4F1, LONRF2, METTL25, ANTXR2, CTR9, H2BC12, CSRNP3, SCAND3, CPEB4, SLC16A14, MBNL2, H2AC19, FYN, ZBBX, SLC37A2, ETAA1, EPAS1, CDCA2, MAPRE2, RIMS1, RP11-468E2.2, YJU2, ARPC4-TTLL3, SNX19,
MST1, HMOX1, MBTPS2, CNTNAP2, CGREF1, CREG1, RAD54B, KIAA1143, GPATCH11, MORF4L2, MATN2, HMGCR, VDR, KLHL3, CLASP2, RILPL2, MCM10, DHRS2, UST, MGAM, RUMY4, ZNF658B, USP30, IFIT1, KIAA2012

Down-regulated or lower (250):
HDHD3, YAP1, BCL2L2-PABPN1, RNF168, ZNF219, ABI1, NPHP3-ACAD11, NR2F1, TVP23C, KBTBD2, HMGN1, GPSM2, TADA3, SHISA5, FPGS, HNRNPDL, HOXB6, BID, SIX1, GYG2, PHF10, NT5C2, ALDOA, KCTD11, ITM2C,
PGGHG, RPL3P4, HOXD13, NPIPB3, TPM2, TRIM21, GARRE1, MEPCE, GDF11, MGAT1, TSPAN17, USB1, HMGB2, CH17-64J14.4, HOXD10, CCDC136, NR2F2, GAPDH, PNRC1, NHSL3, ADCK2, DUSP7, RAC3, IFT25, POLD4,
ITPRIPL2, CARD10, RPL36A, TRIM3, ERGIC1, CASKIN2, KRI1, PLCXD1, PNMA2, PDXDC1, KIAA0408, CTNNB1, SENP8, MLLT6, RNF138, CCDC82, SIPA1, ALKBH7, PIDD1, CCND3, SLC4A3, NFE2L2, ZNF503, AMFR, ENAH,
CAPRIN2, N4BP3, SFXN2, CENPB, SMIM7, HEY1, HOXB4, TRAF4, SYDE1, CYB5R1, PTPN12, CTRL, RCOR3, ARHGEF25, RXRB, RARG, RP11-2C24.9, RPS27L, RHEBP2, FOXH1, ID2, HRAS, USP22, BAMBI, TLE1,
HOXC12, UBL4A, HHAT, CAP2, PLIN2, SEMA3G, NAB1, KMT5A, RAB5A, SUMO3, USF2, ATXN7L3, SLC12A4, DLG5, NFKBIZ, BRI3, CCHCR1, PPP1CA, HAPSTR1, TPM1, TMEM42, HOXA11, OGFR, AS3MT, MSX1,
RP11-123K3.4, MEA1, MAP7D1, TCAF1, HOXB8, FBXO11, LOC102724594, PHF23, HOXC9, MAZ, HOXA5, BICRA, FHIP2B, SMIM10L1, DGCR6L, AKT3, MDM2, TNRC18, CUL7, KCTD15, SPINDOC, NLGN2, ISYNA1, NEDD4, RCCD1,
HK1, MAGED2, SLC48A1, HDAC7, USP12, HELZ2, EGLN2, ARL6IP4, HOXB5, PDLIM7, CBX3, RP11-1212A22.4, MICB, H2AZ1, MAST1, RBCK1, SH3BP1, SALL2, FOXF2, MYDGF, ZNF641, H1-0, SRC, MSRB2, PAXX,
TLE5, MYADM, NUDT22, E2F1, PJA2, RBMXL1, HES4, FLOT2, CSTB, PFN1, ABHD11, AP000304.12, GRINA, SEPTIN5, OPTN, LMNB1, TBX3, ANKEF1, SCOC, GIGYF1, PPM1M, CD63, HMGN2, PSMA7, HNRNPA0,
MOV10, ARL8A, PCBP2, LIN54, EZH1, CORO1B, SAMD11, MAF, ACVR2B, NME2, HOXA9, CSNK2A2, H3-3A, PRDM11, SFXN4, C19orf12, SAC3D1, FKBP9, TSHZ1, SMPD1, SEMA4C, BRAF, CTDSP2, IQANK1, ARID3B,
CBX4, ZNF592, ZBTB4, ATN1, GSTO1, GDI1, ID3, INPPL1, ABHD14A, HDDC2, SET, DSCC1, ZNF654, TFAP2A, PHLDA3, FAM3C, DDB2, SULT1A3, PROCA1, ZNF768, C6orf62, PBX2, LA16C-306E5.2, SKIL, MT-ATP8

Gene set: Evolutionarily-Conserved Wnt3 Sp5 Hydra GSE121317 4
Study: GSE121317
